Gene set: TSC2
Species: Homo sapiens
Database: Harmonizome dataset CM4AI KOLF21J CRISPRi Gene Perturbation Atlas
Description: tuberous sclerosis 2. Mutations in this gene lead to tuberous sclerosis complex. Its gene product is believed to be a tumor suppressor and is able to stimulate specific GTPases. The protein associates with hamartin in a cytosolic complex, possibly acting as a chaperone for hamartin. Alternative splicing results in multiple transcript variants encoding different isoforms. [provided by RefSeq, Jul 2008] (NCBI Entrez Gene Database, 7249)
Set type: gene perturbation
Association: gene-gene perturbation associations by differential expression of gene A following perturbation of gene B
Measurement: gene expression by RNA-seq

Increased expression (223):
NPAP1, EP400, FCGBP, PAX8, CEP295NL, SPOCD1, OPRL1, PBOV1, FCRL5, SSTR1, PDYN, GLUD2, XAF1, SERPINA11, HEATR9, CD1C, SPINK4, PPBP, CYP2E1, FABP1, TCAF2, CXCL1, ALDH8A1, RNASE6, TPRX1,
R3HDML, CD34, TSSK1B, IRX4, ASCL3, LGALS2, RFX6, SHE, POSTN, ADAMTSL5, GADL1, GNAT3, C1orf141, LOC124905976, APOBR, GMNC, OXER1, LILRA2, COXFA4L3, ZNF728, UNC93A, MCHR1, CXCL13, KRT81, SLC2A3,
PAPOLB, FOXC1, ANGPTL8, TMEM271, GASK1B, SPEGNB, SMIM45, MYMK, ERFE, CCDC190, TAFA3, GBA1, BNIP5, GPR37L1, OR7D2, TEX101, GDA, DTHD1, ACTL10, CD300LG, LOC390937, VPS4B, SYCP1, NXPE2, SLC22A25,
GGACT, ASIC5, ABHD15, VCX3B, INSRR, CREB3L3, KCNT1, C1QTNF9, HAPLN2, SRMS, ANGPTL6, DNAJB13, KAZALD1, TBC1D10C, TDRD10, CLEC4D, ODF1, TTC9B, C2CD4A, SCGB1D2, LCN1, ESYT1, GNA15, ARHGAP20, APP,
POF1B, HCRT, BTNL8, AQP6, CXCR6, EVPLL, GPR119, HAND2, LHX2, RBBP8NL, IGIP, OPALIN, C10orf105, GOLGA8M, LY6G6C, TMEM31, PRSS33, LYL1, DSC1, CLSPN, SVOP, TBX1, LY96, SULT1E1, RBM24,
TMEM132E, GFI1B, SLC7A4, GCM1, ZFP64, APOL3, GCM2, NTSR2, ALOX5AP, LRRC74B, ALOX15B, STMND1, SUN3, MLC1, HSPB7, SH2D1B, PSMA8, TOPAZ1, SLC51B, LRRC38, TBPL2, PCDHGB1, IL10RA, ASAH2, AKAP12,
CITED1, PROZ, PEX12, NQO1, ZNF730, SHMT2, NIPAL3, AKAP1, RNF40, KLF16, NMT1, NRF1, ADAM10, NIBAN2, NIPA1, DPPA4, ASIC4, BRINP2, C19orf47, WDR70, CNTN6, TRIM14, GADD45B, DNAH9, HAS2,
PIP5K1C, GYS2, ZGLP1, GPRC6A, NUDT15, CCDC93, SLF2, DDX21, UST, WNK1, NUCLEOLIN, KIAA1586, CLDN18, NLK, MTFP1, GRK5, ZNF445, ADAMTS12, CAPRIN2, CPT1A, YDJC, AKR7A3, MKNK2, CSRNP2, ZBTB40,
GALNT17, POLE3, RRAGC, BCAP29, P3H3, TMEM160, TBC1D23, CAPG, PDLIM7, MTMR9, DENND10, CCDC50, YY2, CCDC38, ADAM33, VWF, SLC25A16, ART4, CHRNB4, PCYOX1, OXCT2, FLRT3, UGT1A8

Decreased expression (125):
- TSC2 (TSC complex subunit 2)
- SLC26A7 (solute carrier family 26 member 7)
- FAM167B (family with sequence similarity 167 member B)
- RSAD2 (radical S-adenosyl methionine domain containing 2)
- OPRK1 (opioid receptor kappa 1)
- IL11RA (interleukin 11 receptor subunit alpha)
- MVP (major vault protein)
- MS4A6E (membrane spanning 4-domains A6E)
- MEP1B (meprin A subunit beta)
- WFDC1 (WAP four-disulfide core domain 1)
- COX6B2 (cytochrome c oxidase subunit 6B2)
- SLC26A4 (solute carrier family 26 member 4)
- SMIM22 (small integral membrane protein 22)
- EVPL (envoplakin)
- TPPP (tubulin polymerization promoting protein)
- LPO (lactoperoxidase)
- TGM1 (transglutaminase 1)
- FAM216B (family with sequence similarity 216 member B)
- GNRHR (gonadotropin releasing hormone receptor)
- ASPG (asparaginase)
- ELMO3 (engulfment and cell motility 3)
- ZMYND12 (zinc finger MYND-type containing 12)
- RXFP1 (relaxin family peptide receptor 1)
- DOCK10 (dedicator of cytokinesis 10)
- TNR (tenascin R)
- RPS6 (ribosomal protein S6)
- CTSO (cathepsin O)
- DAW1 (dynein assembly factor with WD repeats 1)
- TRIM34 (tripartite motif containing 34)
- LTB4R2 (leukotriene B4 receptor 2)
- SERPINB8 (serpin family B member 8)
- RAG1 (recombination activating 1)
- SLC36A2 (solute carrier family 36 member 2)
- SPAAR (small regulatory polypeptide of amino acid response)
- F5 (coagulation factor V)
- PCP4L1 (Purkinje cell protein 4 like 1)
- IL11 (interleukin 11)
- NPIPB9 (nuclear pore complex interacting protein family member B9)
- OR2F1 (olfactory receptor family 2 subfamily F member 1)
- HCN2 (hyperpolarization activated cyclic nucleotide gated potassium and sodium channel 2)
- PEX11G (peroxisomal biogenesis factor 11 gamma)
- RPS16 (ribosomal protein S16)
- POLE4 (DNA polymerase epsilon 4, accessory subunit)
- MTHFS (methenyltetrahydrofolate synthetase)
- PPP1R14A (protein phosphatase 1 regulatory inhibitor subunit 14A)
- MMP17 (matrix metallopeptidase 17)
- NAGPA (N-acetylglucosamine-1-phosphodiester alpha-N-acetylglucosaminidase)
- TUBB2B (tubulin beta 2B class IIb)
- SYN3 (synapsin III)
- MROH8 (maestro heat like repeat family member 8)
- SNAP23 (synaptosome associated protein 23)
- CTNNAL1 (catenin alpha like 1)
- MPP7 (MAGUK p55 scaffold protein 7)
- REX1BD (required for excision 1-B domain containing)
- MELTF (melanotransferrin)
- RPL26 (ribosomal protein L26)
- AKT2 (AKT serine/threonine kinase 2)
- TMED10 (transmembrane p24 trafficking protein 10)
- CD38 (CD38 molecule)
- UPK2 (uroplakin 2)
- ARMCX6 (armadillo repeat containing X-linked 6)
- DHPS (deoxyhypusine synthase)
- CFAP221 (cilia and flagella associated protein 221)
- LRAT (lecithin retinol acyltransferase)
- RPL32 (ribosomal protein L32)
- LZTFL1 (leucine zipper transcription factor like 1)
- RPS20 (ribosomal protein S20)
- VCX (variable charge X-linked)
- CHRM5 (cholinergic receptor muscarinic 5)
- NPM1 (nucleophosmin 1)
- SEPTIN8 (septin 8)
- SNURF (SNRPN upstream open reading frame)
- ARNT2 (aryl hydrocarbon receptor nuclear translocator 2)
- KIF6 (kinesin family member 6)
- IQGAP3 (IQ motif containing GTPase activating protein 3)
- NHLH2 (nescient helix-loop-helix 2)
- NLRP1 (NLR family pyrin domain containing 1)
- RPL7 (ribosomal protein L7)
- RPL13A (ribosomal protein L13a)
- DDX19A (DEAD-box helicase 19A)
- LCTL (lactase like)
- IL4R (interleukin 4 receptor)
- CCDC88A (coiled-coil and HOOK domain protein 88A)
- ZNF112 (zinc finger protein 112)
- PDE9A (phosphodiesterase 9A)
- RPL7A (ribosomal protein L7a)
- NDOR1 (NADPH dependent diflavin oxidoreductase 1)
- RPL15 (ribosomal protein L15)
- WDFY3 (WD repeat and FYVE domain containing 3)
- HIPK3 (homeodomain interacting protein kinase 3)
- RNF128 (ring finger protein 128)
- CUL4A (cullin 4A)
- BTF3 (basic transcription factor 3)
- TBC1D7-LOC100130357 (TBC1D7-LOC100130357 readthrough)
- GNAZ (G protein subunit alpha z)
- DAD1 (defender against cell death 1)
- HS3ST4 (heparan sulfate-glucosamine 3-sulfotransferase 4)
- RPL21 (ribosomal protein L21)
- ZSCAN31 (zinc finger and SCAN domain containing 31)
- PTBP1 (polypyrimidine tract binding protein 1)
- SH2D5 (SH2 domain containing 5)
- PSMB3 (proteasome 20S subunit beta 3)
- ALG13 (ALG13 UDP-N-acetylglucosaminyltransferase subunit)
- MAPKAPK3 (MAPK activated protein kinase 3)
- ATF7IP (activating transcription factor 7 interacting protein)
- EPHA7 (EPH receptor A7)
- SFXN4 (sideroflexin 4)
- SUFU (SUFU negative regulator of hedgehog signaling)
- RPS9 (ribosomal protein S9)
- SLCO5A1 (solute carrier organic anion transporter family member 5A1)
- SCMH1 (Scm polycomb group protein homolog 1)
- MAP10 (microtubule associated protein 10)
- TCIRG1 (T cell immune regulator 1, ATPase H+ transporting V0 subunit a3)
- METTL15 (methyltransferase 15, mitochondrial 12S rRNA N4-cytidine)
- CYP2S1 (cytochrome P450 family 2 subfamily S member 1)
- SYNJ1 (synaptojanin 1)
- IGSF6 (immunoglobulin superfamily member 6)
- KLHL10 (kelch like family member 10)
- LHCGR (luteinizing hormone/choriogonadotropin receptor)
- VSIG1 (V-set and immunoglobulin domain containing 1)
- RMI2 (RecQ mediated genome instability 2)
- BOD1L1 (biorientation of chromosomes in cell division 1 like 1)
- RPAIN (RPA interacting protein)
- RPS5 (ribosomal protein S5)
- KLHL42 (kelch like family member 42)
